# Genes Enriched In Control Vs Irradiated NSCs PMID29983386

Organism: Homo sapiens
Source: Enrichr library HDSigDB Human 2021
Set type: gene signatures collected for Huntington's disease research
Resource: https://www.hdinhd.org/

Genes (391):
ABCD2, ABHD6, ABL2, ACAA2, ACAT2, ACBD3, ACTL6A, ACTR3B, AGFG1, AGO2, AKR1A1, AKR1B1, AKT3, AMN1, ANGPT1, ANK3, ANKRD40, AOPEP, AOX1, AP1G1, AP1S2, AP3B2, AP3D1, APC2, APCDD1,
ARAP2, ARL8B, ASPH, ATP13A2, ATP6AP2, AVL9, B3GALT5, B4GALT1, BBX, BCAP29, BCL7C, BCOR, BGN, BLOC1S6, BLVRA, BRWD1, CAMK2N2, CAPZB, CCDC50, CCDC80, CCL27, CCT4, CDC37L1, CDH10, CDH19,
CDON, CDS2, CELF1, CERCAM, CETN4P, CFP, CHERP, CHMP1B, CHMP1B2P, CISD1, CLASP2, CLDN34, CLMN, CLPX, CNOT7, COPG1, COQ6, CPEB2, CPSF7, CSNK1D, CSNK1G2, CUL3, CUX1, CWF19L2, DCAF11,
DCUN1D1, DDHD1, DDX47, DEXI, DGCR8, DHX16, DISP3, DMAC1, DNAAF10, DNAJA3, DNAJC24, DNM1, DNM2, DNM3, DOCK10, DPY19L1, DPYSL4, DZANK1, EAPP, ECE1, EDC3, EIF2AK2, EML5, ENDOD1, EPS15,
ERBIN, EXOSC1, F2R, FAM199X, FBXO10, FIZ1, FLCN, FN1, FOS, FOXN3, FOXP1, FXR1, GAA, GABRG3, GALNT2, GART, GCFC2, GDPD5, GEMIN5, GET1, GMCL1, GMCL2, GNAL, GNPTAB, GOLIM4,
GOLPH3, GON4L, GRIA1, GRIK2, GRIN2B, GRWD1, GTF2IRD2, GTF2IRD2B, GTF3C2, GUF1, HDAC8, HERC2, HIP1R, HIVEP2, HLTF, IDO1, IGFBP7, INAFM1, JAG1, JAK2, JMJD1C, JOSD2, KANSL1, KANSL1L, KCNA1,
KCNIP2, KCTD21, KDELR2, KDSR, KIAA1671, KIF3C, KIF5B, KIF5C, KLF6, KLF9, KLHL28, KRT10, LAMA2, LANCL1, LCORL, LIX1L, LRCH1, LRP4, LRRC28, LSM6, LZTS3, MAGI1, MAP1B, MAP2K4, MAP7,
MAPKAPK3, MATR3, MCEE, MCM4, MCTS1, MECR, MED13L, MED20, MED25, MEG3, MFAP1, MFAP3, MGAT4A, MICU1, MIR9-2HG, MKS1, MMGT1, MRPS27, MRTFB, MSANTD3-TMEFF1, MTCH2, MTERF2, MTFR1L, MTSS1, MYH10,
NAA30, NAP1L1, NAT8, NAT8B, NCAPD3, NEDD4L, NELL2, NEO1, NIN, NIP7, NKIRAS1, NLRX1, NMD3, NOL4L, NOL8, NOVA1, NSD3, NTRK3, NUDT2, NUP155, ODF2, OLA1, ORC2, OTUD7A, PAIP2,
PANK2, PARD3, PCDHB11, PCDHB12, PCGF2, PCMTD2, PDIA3, PDZD8, PEX5L, PHF3, PIAS2, PIM3, PLCD1, PLN, PODXL, POLH, POU3F4, PPP1R12A, PPP3R1, PPT1, PREPL, PRMT2, PRSS23, PSKH1, PYGL,
QDPR, QKI, QTMAN, RAB39B, RAB7B, RABEP1, RAF1, RALA, RASGRP3, RBFOX1, RBL2, RBM33, RBM39, RC3H2, RDX, RFK, RGS2, RGS4, RIPK1, RIPOR2, RMDN3, RNF103, RRM2, RSF1, RSRC2,
SAMD8, SARDH, SART3, SCD, SCN2B, SCRN3, SEH1L, SELENOI, SEMA3C, SETD7, SGCB, SH2D5, SH3GLB1, SHKBP1, SIN3A, SIPA1L1, SLC20A1, SLC25A36, SLC30A9, SLC37A3, SLC38A1, SLC38A2, SLC39A10, SLC39A12, SLC9A9,
SLIT1, SLIT2, SLU7, SMOC1, SNRNP48, SNRPD3, SNX13, SORBS1, SORL1, SOX18, SPIRE1, SPOCK3, SPRY4, SPTAN1, SRGAP2, SRSF1, SRSF6, SRXN1, SSNA1, SSR1, ST6GAL1, STAG1, STARD4, STK38L, SULT4A1,
SYT1, TARDBP, TCF7L2, TDP2, TENT4B, TFDP2, TLE3, TM6SF1, TMEFF1, TMEM242, TMEM9, TMX4, TNIK, TNKS, TOMM20, TOMM70, TPM3, TPM4, TRIM27, TRIM28, TRIM37, TRIO, TRIP6, TSGA10, TSPO,
TTC28, TTLL7, TUBB, TUSC3, UBE2G2, UBE2W, UBQLN1, UBQLN2, UGT1A1, UGT1A10, UGT1A3, UGT1A4, UGT1A5, UGT1A6, UGT1A7, UGT1A8, UGT1A9, UNK, USP31, UTP4, VIPAS39, WASF3, WDR17, WDR53, WWC2,
YIPF6, YKT6, YTHDC2, YWHAH, YY1AP1, ZBED4, ZBTB24, ZFAND6, ZFHX3, ZKSCAN1, ZMYM1, ZNF251, ZNF280C, ZNF326, ZSCAN21, ZXDC

Study: PMID:29983386
